# CRCGN014_HEPG2_24H:F01

Organism: Homo sapiens
Source: Harmonizome dataset Carcinogenome Chemical Perturbation Carcinogenicity Signatures
Set type: small molecule perturbation
Association: gene-small molecule perturbation associations by differential expression of gene following small molecule perturbation
Measurement: gene expression by L1000 assay

di(2-ethylhexyl)phthalate 40.0 um perturbation at 24 h in HEPG2 (Carcinogenome)

Increased expression (79):
- PNKP (polynucleotide kinase 3'-phosphatase)
- RPP38 (ribonuclease P/MRP subunit p38)
- MOK (MOK protein kinase)
- E2F2 (E2F transcription factor 2)
- P4HTM (prolyl 4-hydroxylase, transmembrane)
- PPARG (peroxisome proliferator activated receptor gamma)
- CHN1 (chimerin 1)
- ADRB2 (adrenoceptor beta 2)
- LCN2 (lipocalin 2)
- MAP7 (microtubule associated protein 7)
- HLA-DMA (major histocompatibility complex, class II, DM alpha)
- TIAM1 (TIAM Rac1 associated GEF 1)
- EGF (epidermal growth factor)
- CBR3 (carbonyl reductase 3)
- SQOR (sulfide quinone oxidoreductase)
- CCL2 (C-C motif chemokine ligand 2)
- IGFBP3 (insulin like growth factor binding protein 3)
- CIAO3 (cytosolic iron-sulfur assembly component 3)
- RPL39L (ribosomal protein L39 like)
- SATB1 (SATB homeobox 1)
- GSTZ1 (glutathione S-transferase zeta 1)
- PKN1 (protein kinase N1)
- NNT (nicotinamide nucleotide transhydrogenase)
- GPATCH8 (G-patch domain containing 8)
- GPER1 (G protein-coupled estrogen receptor 1)
- PLOD3 (procollagen-lysine,2-oxoglutarate 5-dioxygenase 3)
- NOTCH1 (notch receptor 1)
- LOC122526780 (uncharacterized LOC122526780)
- DYNLT3 (dynein light chain Tctex-type 3)
- JADE2 (jade family PHD finger 2)
- DOCK2 (dedicator of cytokinesis 2)
- PLSCR1 (phospholipid scramblase 1)
- PIH1D1 (PIH1 domain containing 1)
- IKBKE (inhibitor of nuclear factor kappa B kinase subunit epsilon)
- LAGE3 (L antigen family member 3)
- AGL (amylo-alpha-1,6-glucosidase and 4-alpha-glucanotransferase)
- HLA-DRA (major histocompatibility complex, class II, DR alpha)
- EPHA3 (EPH receptor A3)
- ST3GAL5 (ST3 beta-galactoside alpha-2,3-sialyltransferase 5)
- WLS (Wnt ligand secretion mediator)
- PLCB3 (phospholipase C beta 3)
- BCL7B (BAF chromatin remodeling complex subunit BCL7B)
- IKZF1 (IKAROS family zinc finger 1)
- CHMP6 (charged multivesicular body protein 6)
- IRS1 (insulin receptor substrate 1)
- TPD52L1 (TPD52 like 1)
- OGFRL1 (opioid growth factor receptor like 1)
- GNAI1 (G protein subunit alpha i1)
- RSF1 (remodeling and spacing factor 1)
- MAPKAPK5 (MAPK activated protein kinase 5)
- MYLK (myosin light chain kinase)
- INTS3 (integrator complex subunit 3)
- TBX3 (T-box transcription factor 3)
- HOXB9 (homeobox B9)
- GEMIN7 (gem nuclear organelle associated protein 7)
- PAGE4 (PAGE family member 4)
- SYNE2 (spectrin repeat containing nuclear envelope protein 2)
- PXDC1 (PX domain containing 1)
- ASB13 (ankyrin repeat and SOCS box containing 13)
- MELK (maternal embryonic leucine zipper kinase)
- TOPORS (TOP1 binding arginine/serine rich protein, E3 ubiquitin ligase)
- MNAT1 (MNAT1 component of CDK activating kinase)
- KLHL36 (kelch like family member 36)
- CARMIL1 (capping protein regulator and myosin 1 linker 1)
- SLC22A3 (solute carrier family 22 member 3)
- PTOV1 (PTOV1 extended AT-hook containing adaptor protein)
- DHX29 (DExH-box helicase 29)
- DOK1 (docking protein 1)
- DNMBP (dynamin binding protein)
- WASF2 (WASP family member 2)
- SMR3B (submaxillary gland androgen regulated protein 3B)
- PTPRG (protein tyrosine phosphatase receptor type G)
- LGR4 (leucine rich repeat containing G protein-coupled receptor 4)
- P4HA2 (prolyl 4-hydroxylase subunit alpha 2)
- NR3C1 (nuclear receptor subfamily 3 group C member 1)
- PALS1 (protein associated with LIN7 1, MAGUK p55 family member)
- STAT5A (signal transducer and activator of transcription 5A)
- INPP4B (inositol polyphosphate-4-phosphatase type II B)
- DDX52 (DExD-box helicase 52)

Decreased expression (77):
C2CD5, DNAJA3, CNDP2, POLR2I, LDHD, IARS2, HSD17B11, CCNB1, HMGCS1, PEG10, PECR, HERPUD1, ST6GALNAC2, TLCD3A, ZNF146, MAPK13, NVL, SLC7A5, PKIG, TBCB, TM9SF3, COG7, RGS2, ITGB1BP1, RBM34,
TEX10, ITFG1, RNF187, STUB1, ITGAE, PRUNE2, HSPA5, TRIB3, TRIM37, COX6B1, LSM6, CDKN1B, KCTD15, NUP85, PPOX, ARL6IP1, TP53BP2, ISG20L2, AMZ2, ZNF529, THAP11, POGLUT2, NR2F6, NARS1, BFAR,
VPS4B, ABHD17A, KDM3A, UAP1, PSMD8, UBA2, SAP30BP, LAD1, RABEPK, TRIM39-RPP21, COX6C, TES, NIT1, PPP2R3C, TMEM147, ATP6V0C, NGRN, ATP5PD, PFDN2, NDUFS2, UQCRC2, CHIC2, ZNF74, EIF2S3, CARHSP1,
PGAM4, SNRPC
